Organism: Homo sapiens
Source: Enrichr library Proteomics Drug Atlas 2023
Set type: proteins whose abundance changes after treatment with a compound
Resource: https://www.nature.com/articles/s41587-022-01539-0

Up-regulated or higher (147):
AEN, AGA, ALG8, ALPK3, ANO1, AP1S2, AXL, B3GALNT1, B3GNT3, BCAR3, BCAS2, BCL2L12, C1GALT1C1, CCDC90B, CDC37, CEP72, CLDN7, CPA4, CPAP, CST6, DGKD, DOHH, DUOX1, E2F8, EMP3,
ERVMER34-1, F3, FAM110C, FAN1, FOSB, FOSL1, FZD2, GAS6, GMCL2, GON7, GOT2, GPRIN1, GPSM2, HDAC5, HDAC7, HMGXB3, HPCAL4, HS3ST1, IER2, IGFBP6, IKZF5, JARID2, JUN, KCTD15, KCTD20,
LAMC2, LRP6, LZTS1, MACC1, MBOAT2, MCFD2, MCM9, MCPH1, MED10, MERTK, METTL4, MICAL2, MOSPD3, MR1, MRPL50, MT1F, MYH15, NAV2, NAV3, NBPF20, NCOR1, NEDD8, NEU1, NMNAT3, NOL3,
NOP16, NRP1, NT5E, OASL, OBSL1, PCBP3, PFDN1, PFDN4, PGBD1, PLAUR, PLEKHA4, PLEKHA8, PLEKHN1, PLIN2, POLH, POLR1D, PRELID3B, PROS1, PRR3, PRRG1, RAB5IF, RAET1G, RILPL2, S100A11, S100A14,
S100A6, SAMD8, SCMH1, SDC4, SEMA7A, SEMG2, SERPINE1, SFXN5, SGSM1, SKIL, SLC66A2, SMO, SMPD1, SPC24, ST6GAL1, STEAP1, STEAP2, SUGCT, SYN1, TACSTD2, TCTN3, THBS2, TIMM13, TIMM8A, TIMP1,
TINAGL1, TLE1, TMEM219, TNFRSF12A, TOMM5, TOP1MT, TRIAP1, TSPAN5, TYRO3, UBE2G1, UBE2N, UBL3, UFC1, UPP1, UQCR10, VPS37A, VWA1, ZC3H6, ZFP36, ZNF175, ZNF532, ZNF557

Down-regulated or lower (147):
ACAT2, ALS2CL, ARHGEF40, B2M, BHLHA15, BHLHE40, BNIP2, BRD10, CCDC150, CDK19, CHST15, COQ5, CPN1, CTNND2, CTTN, CYB5B, DCLRE1C, DHCR24, DHCR7, DHRS2, DNAH12, DNAH8, DPY30, EHD3, ELMO1,
FAM241B, FDFT1, FGB, FGFR2, FRRS1, FURIN, GDF15, GGACT, GLUL, GNG5, GREB1, HERPUD1, HLA-B, HMGCR, HMGCS1, HSD17B7, HYKK, IDI1, IFITM3, ITGA7, KCNAB2, KIF27, KLHL22, KMT5B, LAMTOR3,
LAPTM4A, LDLR, LIN7A, LPIN3, LRFN1, LSS, MAGEE1, MBNL2, MCL1, MIB2, MLXIPL, MSMO1, MVK, NBR1, NEB, NEBL, NIP7, NPTXR, OGFOD3, OTX1, PEA15, PEG10, PEMT, PIP, PLA2G6,
PLEC, PLEKHH2, POFUT3, PRR36, PTTG1IP, RCE1, RGN, RHOD, RND3, RNF126, RNF145, RNF4, RPL36A, RPL37, RTN4R, SAYSD1, SC5D, SCD, SCO1, SEC61B, SEMA3A, SENP8, SET, SLC25A1, SLC39A3,
SLC41A3, SNCA, SNRPC, SOD1, SP140, SPPL2B, SQLE, SREBF2, STK36, SUMO1, SYDE1, SYNE1, TEN1, TICAM2, TLL2, TM7SF3, TMEM179B, TMEM222, TMEM64, TMLHE, TNFSF9, TPRG1L, TRAF3IP2, TRIM2, TTC7A,
TUFT1, UNC93B1, UNKL, USP19, VMA22, XBP1, XRCC5, YPEL5, ZBTB38, ZCCHC24, ZDHHC12, ZDHHC18, ZNF174, ZNF616, ZNF652, ZNF664, ZNF692, ZNF721, ZNF776, ZNF808, ZNF92, ZSWIM9

Set: GNF-5
